Organism: Homo sapiens
Source: CM4AI KOLF21J CRISPRi Gene Perturbation Atlas, Harmonizome

Up-regulated genes (243):
GPATCH4, KCNJ10, MPZL3, NEIL1, EDAR, ANKK1, POP1, BLOC1S6, LYPLAL1, SLC25A45, UBE2E3, VPS52, MROH7, PAX7, DQX1, GCGR, PLEKHG7, ARHGEF11, NPIPA9, TMEM208, SEL1L2, BPIFC, CX3CR1, MMP24OS, SLC25A34,
WDFY1, ZNF492, CST11, TMEM138, TRIB2, NWD1, LRRC10B, GPR87, VSTM5, CRX, ARG1, SPATS1, EFCC1, NHLH1, LTF, ZFHX2, ZNF662, CEP295NL, HRG, CLEC4C, ZC3H11C, DCLK2, EFCAB3, UPK3B, IZUMO4,
ADTRP, CSF1R, SPDYE17, SGK2, SPINK2, GJB3, P4HA3, WFDC6, RORC, ATG13, CD164L2, TUBA3D, F7, ILDR2, C11orf24, CA5A, APOH, GOLGA6B, KCTD19, PGR, NOP10, FNDC8, CENPO, ACE2, CPHXL,
CRYBB2, GOLGA8K, IRF4, MYF6, MXRA5, MTRFR, APBB3, ENTHD1, CLCN1, PHYHIPL, TACSTD2, CDH2, TIMP3, PARVG, LTB4R2, KPNA2, DRD3, SCRT2, TEX12, ABCG5, NFE2, FAM151A, PRSS21, TRAPPC6B, RASL11A,
CLDN22, AADACL4, EXOSC9, RUNDC1, PRR18, RANBP3L, FAM216B, MMP20, FBN1, TBC1D10C, STAP2, TMEM74B, TEX29, CFB, TPRX1, DRD4, CYP2F1, OR2AG1, TCEA3, OOSP3, NPIPA8, NNMT, UCP3, CD96, FLNA,
UTS2R, PARP10, PLA2G2C, MMS19, ACOT12, SUN3, LYG1, COA8, MRLN, CLDN5, CLUL1, IGFBP7, GFAP, UTP20, CASS4, FLAD1, GPR83, HEPHL1, PTGFR, NUDT9, SPMIP9, ASB17, SLC10A6, ANKRD33, COX7A1,
NDP, CHCHD4, TXNDC8, FAM78A, HMGN5, CD86, GPRASP1, LOC107986837, SNAP25, LCN15, OXER1, EGFLAM, FHDC1, LIPF, IGLL1, SMIM38, SLC6A3, HES2, POMC, STRA8, OSBPL7, TEDC1, NLRP5, TRAK2, STAC3,
ART4, BCORL1, PKHD1L1, DDX56, TMEM132C, MAGEA4, SLC6A2, EDN3, CD8B, HPR, MIA, PRICKLE4, CCDC68, SMLR1, C2CD4D, VSNL1, JOSD2, TBC1D3L, AZGP1, COL5A2, ALDH1A1, LYL1, LRIT3, RBM24, CIBAR2,
TMEM132D, FAM81B, VXN, ARHGAP15, KCNE4, NT5DC4, ASB2, HORMAD2, RFPL2, KCNA2, CPNE5, SLC6A13, ZUP1, AKR7L, ANKRD55, ATP5MF, ANKRD30B, NEMF, COL19A1, CYP2A6, ZC3HAV1, IHO1, NPIPA2, FRK, ELAVL4,
CACNA1C, C20orf204, PCDH1, MYEOV, SLC22A16, SEPTIN14, MRPS17, ACSS1, RGSL1, PGC, ARL5C, YAP1, SYTL2, INPP5F, TMEM102, CCDC38, SCX, PCSK4

Silenced gene: KCNAB3
